Organism: Homo sapiens
Source: Enrichr library RummaGEO DrugPerturbations 2025
Set type: genes differentially expressed after treatment with a drug or compound
Resource: https://rummageo.com/

Up-regulated or higher (803):
AADAT, ABCB6, ABCC1, ABCC4, ABHD12, ABHD2, ABHD3, ACAA1, ACACA, ACAD8, ACLY, ACOT9, ACSL3, ACSM1, ACSS2, ADAM7, ADAM9, ADAMTS1, ADPGK, ADPRM, ADRA2A, ADRB1, AFF3, AGPAT5, AGR2,
AK4, AKAP1, AKAP12, ALDH1A3, ALDH4A1, ALDH6A1, ALG2, ALPK2, ALPK3, AMACR, ANGPT2, ANK1, ANKFY1, ANKH, ANKRD29, ANKRD37, ANXA1, AP2S1, APOD, APP, APPBP2, ARF1, ARFGAP3, ARFGEF2, ARFGEF3,
ARHGAP1, ARHGAP26, ARHGEF26, ARHGEF37, ARID5B, ARMCX5, ARSG, ASL, ASRGL1, ATAD2, ATF3, ATG101, ATMIN, ATOSB, ATP10A, ATP1A4, ATP6V0A2, ATP6V0B, AZGP1, B2M, B3GALT4, B4GALT1, BAG3, BAIAP2, BBX,
BCAP29, BCAR3, BCL2L1, BEND4, BHLHA15, BHLHE40, BICD2, BMPR1A, BMPR1B, BMS1, BTAF1, C1orf116, C1orf21, C2orf76, CACNG4, CADPS2, CALU, CAMKK2, CANT1, CAPN2, CAPZB, CARMIL1, CBLL1, CCDC107, CCDC141,
CCDC149, CCN4, CCNYL1, CD9, CD99, CDC42BPA, CDC42EP3, CDC42SE1, CDCP1, CDK2AP1, CDK6, CDKN2B, CDYL2, CENPN, CENPX, CERS6, CERT1, CHKA, CHRNA2, CITED2, CKAP4, CLDN12, CLDN8, CLPTM1L, CMAS,
CMC2, CNDP2, CNKSR2, CNN2, CNPY3, CNTNAP2, COL4A5, COPG1, COPRS, CORO2A, COTL1, COX17, CPEB3, CREB3L2, CREB3L4, CRISPLD2, CRLS1, CROT, CRYBG1, CSGALNACT1, CTNNA2, CTTN, CYB5A, CYP2U1, CYP51A1,
CYTH1, DBI, DCAF6, DDA1, DDX3Y, DEGS1, DHCR24, DHCR7, DIAPH1, DIPK1A, DIPK2A, DMAP1, DNAJB9, DNAJC1, DNAJC10, DNAJC3, DNM1L, DOCK4, DOCK7, DOCK8, DPP4, DSC3, DSG1, DSG2, DUS4L-BCAP29,
DUSP3, ECI2, EDC3, EDEM1, EDEM3, EEF2K, EFNA5, EFS, EGFR, EIF2AK3, ELK4, ELL2, ELMO2, ELOVL1, ELOVL2, ELOVL5, ELOVL7, EMP1, ENDOD1, ENTPD4, ENTPD7, EPN2, EPS15, ERG28, ERGIC2,
ERN1, ERO1A, ERRFI1, EXOSC3, EXTL2, EZR, F2RL1, F5, FADS2, FAM174B, FAM219A, FASN, FBXO28, FBXO38, FBXO42, FBXO8, FBXW11, FBXW2, FDFT1, FDPS, FECH, FGD4, FHDC1, FICD, FKBP5,
FMO4, FNBP1L, FNIP2, FOSL2, FOXD4, FOXD4L5, FOXO1, FOXO3, FRYL, FSBP, FTSJ1, FXYD3, FYRD1, FZD1, FZD5, G3BP2, GADD45B, GADD45G, GARRE1, GCAT, GCNT2, GDF11, GFM1, GFPT1, GHR,
GLMP, GLRX2, GLUL, GLYATL1, GLYATL2, GMPPB, GNE, GNMT, GOLGA2, GOLGA3, GOLGA4, GOLPH3, GORASP2, GOT2, GPAT4, GPR158, GREB1, GRHL2, GRID1, GRIN3A, GRK2, GRTP1, GSPT1, GSR, GTF2E2,
GUCY1A1, H1-0, H2AZ1, H2BC21, HAPSTR1, HCFC2, HDLBP, HEBP2, HERC3, HERC4, HERC5, HERC6, HERPUD1, HES6, HGD, HGSNAT, HIPK2, HIPK3, HM13, HMGCR, HMGCS1, HMGXB3, HOMER2, HOOK2, HPGD,
HS3ST1, HS6ST1, HSD17B11, HSD17B4, HSP90B1, HSPA5, HYOU1, IDE, IDH1, IDI1, IFNAR1, IGF1R, IL6R, IMPDH1, INPP4B, INSIG1, INTS10, IPPK, IQGAP2, IQUB, IRS1, IRS2, ITGAV, JAG1, JPT2,
KCNMA1, KCNN2, KCTD1, KCTD3, KCTD9, KDELR2, KDM7A, KIAA0513, KIF22, KIF5C, KLC3, KLF4, KLF6, KLHDC2, KLHDC8B, KLHL29, KLHL36, KLK2, KLK4, KLKB1, KMT5A, KNSTRN, KPNA1, KRT18, KRT8,
LAMA1, LAMC1, LARP4B, LDLR, LDLRAD3, LGALSL, LGMN, LIFR, LIG4, LIMCH1, LMAN1, LMBR1, LONRF1, LPAR3, LPIN1, LRCH1, LRIG1, LRRC59, LRRC8A, LRRFIP2, MAF, MALT1, MANF, MAOA, MAP2K1,
MAP2K4, MAP4K5, MAP7D1, MAP9, MAPK6, MARCKS, MAZ, MBOAT2, MCCC2, MCFD2, MCTP2, MEGF9, MERTK, MESD, MICAL1, MIPEP, MKLN1, MLEC, MMAA, MMAB, MMP1, MNMIP1, MOCOS, MON1B, MON2,
MORC4, MPC2, MPHOSPH9, MPZL1, MRPL17, MRPL33, MRPS18A, MSMO1, MTERF4, MTFP1, MTMR2, MTMR3, MTMR9, MTOR, MUSK, MVK, MX1, MXD1, MYADM, MYBL1, MYBPC1, MYDGF, MYL12A, MYO1B, MYO1E,
MYO5C, NAAA, NAMPT, NANS, NCAPD3, NCOR1, NDEL1, NDFIP2, NDRG1, NEDD4L, NFIB, NFKB2, NFKBIA, NGLY1, NHERF2, NHSL3, NIBAN1, NKX3-1, NOMO2, NPC1, NR4A1, NRDC, NSDHL, NSMAF, NT5DC3,
NTAQ1, NTMT1, NTNG2, NUP58, NUP98, OCRL, ORC5, ORM1, ORM2, OSBPL8, OSTC, OTUD7B, OTULIN, OTULINL, P4HB, PACS1, PACSIN2, PAK1IP1, PALS1, PANK3, PARVA, PCDH1, PCMT1, PCTP, PCYT2,
PDIA4, PDIA5, PDIA6, PDLIM5, PDP2, PDS5B, PDZRN3, PEA15, PER1, PEX10, PFKFB2, PGM2, PGM3, PHF8, PHLDB2, PIAS1, PICALM, PITHD1, PITRM1, PLA2G4E, PLEKHB2, PLIN3, PLP1, PLPP1, PLPP5,
PLPP6, PMEPA1, PNKD, PNLIP, PNLIPRP3, PNMA1, PNPLA8, PNRC1, POTEF, POTEH, POTEI, PPARA, PPFIBP1, PPFIBP2, PPIB, PPIC, PPM1A, PPM1D, PPM1E, PPM1K, PPP1CB, PRAG1, PRDX4, PRDX5, PRKCA,
PRKCD, PRKCH, PRMT2, PROC, PROSER2, PRRC1, PSD3, PSMA6, PSMD8, PSME4, PTCH1, PTGER4, PTN, PTPN18, PTPN21, PTPN9, PTPRJ, PTPRM, PWWP3B, PYDC1, PYGB, PYM1, RAB27A, RAB29, RAB3B,
RAB3D, RAB4A, RAB6D, RAI1, RALGPS2, RALY, RAMAC, RAPGEF5, RASA3, RASD1, RASSF3, RBM24, RBM47, RBX1, RER1, REXO5, RFX6, RGMB, RHOB, RHOBTB2, RHOU, RIPK4, RNF150, RNF223, RPN1,
RPS6KA3, RRBP1, RREB1, RUNDC1, S100A11, SAP30, SAR1B, SARAF, SASH1, SC5D, SCAP, SCD, SCYL1, SDK1, SEC11C, SEC14L2, SEC22C, SEC23B, SEC24A, SEC24B, SEC24C, SEC24D, SEC61A1, SEC61B, SEC61G,
SEL1L, SELENOP, SELENOS, SEMA4A, SEPSECS, SERINC2, SERINC5, SERP1, SETBP1, SETX, SFXN5, SGK1, SGK3, SH3BGRL, SH3D19, SHROOM2, SHROOM3, SIN3A, SIPA1L2, SLAIN2, SLC15A2, SLC16A6, SLC25A20, SLC25A21, SLC25A25,
SLC25A33, SLC25A4, SLC26A3, SLC2A1, SLC2A12, SLC2A3, SLC30A7, SLC33A1, SLC35F2, SLC38A1, SLC38A2, SLC38A3, SLC38A4, SLC39A1, SLC39A10, SLC39A6, SLC39A7, SLC41A1, SLC43A1, SLC45A3, SLC50A1, SLC7A8, SLITRK6, SMAD9, SMCO4,
SMIM13, SMPD2, SNAI2, SNAPC2, SNAPC5, SND1, SNTB2, SNX25, SOAT2, SOCS2, SORD, SPATA13, SPATS2L, SPCS3, SPDEF, SPECC1L, SPOCK1, SPRED2, SPRYD7, SQLE, SRD5A1, SREBF2, SRP19, SRPRA, SS18L2,
SSR1, SSR3, ST20-MTHFS, ST3GAL4, ST6GALNAC1, STARD3NL, STAT3, STBD1, STEAP4, STK17B, STK39, STK40, STS, STT3A, SUN2, SURF4, SWT1, SYNGR2, TAC4, TACC2, TAOK3, TASP1, TBATA, TBC1D1, TBC1D4,
TBC1D8, TBL1X, TBX15, TCAF1, TCAF2, TEAD3, TENM1, TENT5C, TEX2, TGM2, THRAP3, THRB, THUMPD1, THYN1, TIFA, TIGD6, TIPARP, TM2D2, TM4SF1, TMBIM1, TMCC3, TMED5, TMED9, TMEFF2, TMEM100,
TMEM121B, TMEM125, TMEM14C, TMEM164, TMEM268, TMEM79, TMEM87B, TMPRSS11E, TMPRSS2, TMPRSS4, TMTC2, TNFAIP8, TNFRSF10B, TNFRSF1A, TNS3, TOM1L2, TOX4, TPD52, TPM1, TRIM3, TRIM33, TRIM36, TRIM37, TRIM49D2, TRIP12,
TRIT1, TRPM7, TRPM8, TSC22D1, TSKU, TSPAN13, TTC39A, TULP3, TUT7, TWIST1, TXNDC16, TXNDC5, UAP1, UBE2F, UBE2G1, UBE2J1, UBE2R2, UBR3, UGT2B11, UGT2B28, UGT2B4, USP32, USP33, VCL, VEGFA,
VLDLR, VPS26B, VXN, WASF2, WASHC3, WDR1, WDR41, WHRN, WIPI1, WNT7B, WSB2, WWC1, WWP1, ZBTB10, ZBTB16, ZBTB44, ZC3HAV1, ZDHHC9, ZFP28, ZG16B, ZMIZ1, ZNF18, ZNF350, ZNF367, ZNF385B,
ZNF518B, ZNF652, ZNG1A

Down-regulated or lower (372):
ABCA1, ABCA12, ABLIM1, ABR, ACKR3, ACTRT3, ADCY1, ADD3, ADGRB2, ADGRG6, ADSS1, AFMID, AGBL3, AIDA, AIF1, ANK3, ANKRD13A, ANTXR1, ANXA9, APOL4, ARHGAP18, ARHGAP29, ARHGAP32, ARHGEF17, ASAP2,
ATP11A, ATP1B1, ATP2B1, ATP8A1, AUTS2, BAMBI, BARD1, BAZ2B, BCHE, BCL9, BCOR, BLNK, BMF, BRDT, C14orf132, C1QTNF6, C2orf15, CA12, CABLES1, CALD1, CAMK2D, CAMK2N1, CBLN2, CBX6, CCNG2,
CDH26, CDK8, CEL, CERK, CHD4, CHML, CLSTN1, CLYBL, CNKSR3, COBL, COL3A1, COL5A2, COLEC12, CPNE1, CRTC3, CSMD1, CTDSPL, CTSH, CYB5R5, CYFIP2, CYP39A1, CYREN, CYTH3, DAPK1, DCP1B,
DDC, DDR1, DENND1B, DENND2B, DENND5B, DGAT2, DGKH, DNAAF11, DPYSL2, DPYSL5, DSEL, DUSP22, EEFSEC, EEIG1, EFR3B, EIF4E3, ELAPOR1, ELF3, ENC1, ENPP5, EPHA1, ERBB2, ERMAP, ERV3-1, FAM217B,
FBXO9, FGF13, FOLH1, FRAS1, FRMPD1, FRMPD2, FUT8, FZD9, GALNT10, GASK1B, GATA2, GIMAP6, GLI3, GOLPH3L, GPRIN2, GRB10, GRIK1, GRIK5, GSTO2, GTF2I, H3-7, HECTD2, HIP1, HOXC12, HOXC13,
HSPA4L, ID3, IGSF3, IKZF4, IL17RD, IL1RN, IL36RN, IL4R, INKA2, INPP5J, IRF2BP2, IRX3, ITPK1, JMJD1C, KCNAB2, KCNK5, KCNU1, KDM5A, KDM6A, KHK, KIF3C, KITLG, KLF13, KLHL1, KRTAP11-1,
KSR2, LARP1, LASP1, LGALS8, LIM2, LNX2, LPCAT3, LPCAT4, LRBA, LRIG3, LRP12, LRRC31, LRRC49, LRRN1, LRRTM3, LTN1, LUZP2, LYN, MACIR, MAN1A1, MANBA, MANEA, MAP2K6, MAP4, MAP4K4,
MAPKAPK3, MAPRE2, MARVELD2, MAST4, MBNL2, MCL1, METAP1, MEX3A, MLXIP, MMP16, MORC3, MPG, MS4A8, MTURN, MVB12B, MYB, MYEF2, MYLK, MYNN, NADK2, NAPEPLD, NATD1, NCOA7, NDUFAF6, NDUFB4,
NEK1, NETO1, NIPSNAP3A, NR1D2, NR3C2, NUAK2, NUP93, NWD1, OCLN, OPRK1, OR5AS1, OSR2, PAG1, PARP8, PBX1, PCBD2, PCDH11X, PCDH11Y, PCDHGA6, PCGF2, PDE4D, PELI2, PFKM, PGAP1, PHF12,
PHLDB1, PIK3IP1, PIK3R1, PIK3R3, PKIB, PKMYT1, PKN1, PKN2, PKP4, PLA2G2A, PLCB2, PLCB4, PLK2, PMEL, PMS2, PRKD1, PRKN, PRPF38B, PRSS23, PTPRK, PURA, QSER1, QSOX1, RAB17, RAB19,
RAB36, RALGPS1, RASSF3, RBMS3, RCAN3, REEP1, RELCH, RETREG1, RFX3, RGS10, RGS17, RIDA, RIMS4, RNF144A, RNF43, RNFT2, SALL2, SAMHD1, SCAI, SCFD2, SDC4, SELENBP1, SEMA6A, SEPTIN11, SEPTIN3,
SEPTIN6, SERPINB5, SERPINI1, SESN1, SESN3, SGMS1, SH3BP5, SH3RF1, SHC4, SIK2, SIPA1L1, SKAP2, SLC12A2, SLC12A6, SLC16A7, SLC18B1, SLC20A2, SLC22A10, SLC30A10, SLC37A3, SLC44A1, SLC60A1, SLC7A2, SLC7A5, SLC9A7,
SLFN5, SLITRK3, SMAD1, SMAD3, SMAD7, SMARCC2, SORL1, SOWAHB, SP8, SPATA6, SPTLC3, SQOR, SRGAP2, SSBP2, SSBP3, ST3GAL1, ST8SIA4, STK24, STRBP, STXBP5L, STXBP6, SUSD4, SUSD6, SYBU, SYTL2,
TAFA2, TAPT1, TGM3, THAP10, TIMP2, TLE1, TLE3, TLL1, TMEM140, TMEM144, TMEM184C, TMEM229B, TMEM245, TMEM38B, TMSB4X, TMTC3, TNFRSF21, TNFSF15, TP53, TP53INP1, TRIB1, TRIM38, TRIM45, TRIM68, TRPS1,
TSPAN3, TUB, TUBA1A, TULP4, UGT2B15, UGT2B17, VARS2, VAV3, VOPP1, VTA1, VWA2, WLS, WWP2, ZBTB34, ZBTB43, ZFTA, ZIC2, ZNF462, ZNF629, ZNF704, ZNF736, ZPLD1

Gene set: GSE115395 2 V 5 ENZALUTAMIDE HUMAN
Study: GSE115395
